Organism: Homo sapiens
Source: Harmonizome dataset LINCS L1000 CMAP CRISPR Knockout Consensus Signatures
Set type: gene perturbation
Association: gene-gene associations by differential expression of gene A following perturbation of gene B
Measurement: gene expression by L1000 assay

Increased expression (250):
RPS4Y1, KDM5D, EIF1AY, RNF167, NELL2, GPM6B, LTF, OLFM4, BCHE, XPO7, EPHB2, WNT5A, LPAR6, SCGB1A1, NFATC3, ALOX5, CSRP3, COL1A2, ANXA6, ACTG2, COL4A5, ADO, SFRP1, A2M, PTCH1,
PRKCA, SPARC, PCP4, PTN, GYPC, DLK1, SELENBP1, CYP4B1, OLFM1, SORD, MSMB, CSGALNACT1, CSTA, MMP12, GSTA4, NR2F1, IDH2, IFITM1, SERPINF1, PRDX2, SIRT3, RARRES1, MAP2K6, PRAME, ITM2A,
PRF1, PLAT, PDE4D, SORL1, NUCKS1, BHLHE40, ID4, CCL5, LGALS1, PCYOX1L, PBX1, SRGN, ID1, FERMT1, WFDC2, LRP4, CHKB, NIPSNAP2, STEAP3, DIRAS3, CCL4, IL2RB, SLC4A1, ENC1, MMP7,
ALOX5AP, SPOCK2, TMX4, GCLC, IKBKE, NBL1, CADPS2, ARID4A, SCNN1A, ATXN1, CYP2B6, LCN2, NR2F2, KRT15, PTPRZ1, KLRB1, KCNMB1, MGP, DES, DPYD, LTBP1, GPD1L, PLCB1, FLOT2, NDRG3,
MAOA, COL4A6, SLC2A4RG, WWTR1, ALDH1A2, ST6GAL1, IGFBP2, DDX3Y, PTPRN2, SORBS1, ACACA, ALDH9A1, IGF1, FBLN1, DENND2B, NES, ZFP36L1, ACP6, KCND3, LAPTM5, SEMA4C, BIRC5, ALDH1A3, LSM7, TMEM35A,
DEGS1, ADGRA2, LTA4H, ACP3, CCR5, XCL1, HLA-DQA1, KIF15, SEMA3C, LCP2, PGD, KANK2, CBR3, CYP1B1, MAN1C1, ADORA2B, DCXR, ARL3, IMPDH2, FCGR2B, S100A8, GSTT1, SDHAF3, GPX2, GPM6A,
MYCL, ITGAM, PDE4B, CENPF, SEPTIN9, ITGAE, TADA2A, PRUNE1, HS2ST1, MPP1, SMARCA1, MOXD1, SKP2, ALDH3A1, CAPZB, CETN2, CCL20, PKIA, RCBTB2, PRPF8, PGM1, S100B, SLC24A3, TGM2, ADI1,
FGFR3, TMT1A, IL2RG, FCER1G, SERPINA1, TRMT5, CD320, MYH11, HLA-DPA1, HADHA, ANGEL2, PDE4A, NCAPD3, DLGAP5, CCNB2, HBB, FKBP14, CYP2A6, PSRC1, LIG1, PPM1H, ACSL5, FXYD1, CPOX, OGN,
SUOX, GNAL, LAMA4, HMGB3, NIPSNAP1, NEFH, B3GNT1, PCCA, PAMR1, R3HDM2, RNASET2, FKBP10, RLIG1, SMARCD2, SASH3, EIF2AK2, NCAM1, IFITM2, PRKCB, CFI, PGC, EYA1, GATA2, GPR65, C7,
IL27RA, SETMAR, GZMA, KAT7, F8, KRT13, THYN1, CPA3, CREB3L1, TTC3, SLC25A11, TTC19, FCGBP, STEAP1, COG7, CACNA2D2, CD3D, DET1, TMEM100, CD2, PRMT1, PIMREG, GRB7, ARHGAP6, CHRDL1

Decreased expression (249):
MAP7, DNAJA3, HSPA1A, PLAAT3, ATF3, SLC38A1, HSPB1, CA2, XIC, IFI27, TM4SF1, PCK1, RND3, TSC22D2, CCNA2, PLK2, PERP, DDX21, AMIGO2, NNMT, NEAT1, KLK5, RRAGC, AREG, AMDHD2,
H1-2, CRYAB, SGK1, ADM, CHAC1, MFAP5, CRIP1, GNG11, PXDC1, F2RL1, WSB1, EGR1, CD55, ARHGAP29, SCGB1D2, MYO6, KLK10, SWAP70, DPP4, TM4SF4, DNAJB2, SLC31A2, H2AC6, RRAGD, GOLT1B,
IFI6, SLC38A2, SCGB2A2, ISG20, PEG10, PDZK1, TIPARP, DOCK9, HSPB8, CCN2, LGALS4, HSD17B2, SULT1C2, SMPDL3A, KRT14, SERPINB2, SCGB2A1, CCN3, FST, FABP4, MAP1LC3B, IFIT3, COL10A1, ADIRF, DDX3X,
PTP4A1, MVP, CLIC5, IER5, ATP6V1C1, CGA, IRF7, HSPA2, BMP2, PARP12, KRT8, SQSTM1, ZNF281, PHACTR2, GREM1, TNFRSF12A, PAWR, H2BC5, FTH1, ALDOB, ZNF91, TFRC, RBM47, THBS1, ALDH8A1,
IL18, MAN2A1, VCAM1, TUFT1, PMAIP1, PPP1R15A, AMOTL2, HTATIP2, COMP, CXCL10, MIR22HG, SPINK1, HSP90AA1, NPR3, GAB2, RASGRP3, CDKN1A, EXT1, TENT5A, NPY1R, KRT7, CCNG2, GLS, CXCL14, SERPINB1,
KLK7, KLF6, KLF4, RHOD, RFTN1, MAFF, ISG15, CTSA, PON3, MGLL, ASS1, BTF3P11, PLA2G4C, SLC17A3, LY96, LRRC1, SLCO4A1, CYB5A, SPINK2, AIM2, MBL2, IL6R, PAPSS2, RHOF, ACKR3,
TPD52L1, IFIT1, INSR, HSPA6, BEX4, RAP1GAP2, GADD45A, KRAS, STC2, POLR2D, TFEC, RALA, GADD45B, FOLR1, CLU, SKAP2, STAT1, CXCL11, DNAJC6, KLHL24, HMOX1, MTCL1, AZGP1, CTSD, REXO2,
FGFR1, RPS27L, PRSS23, UGT2B28, VNN1, STX7, ZNF165, DEPP1, PKP2, ZNF83, RAB32, ITGAV, MORC4, MCM2, ENPP2, CCNE2, ABLIM1, STX3, CLEC2B, ALCAM, DUSP5, TPD52, EIF2S3, ENPEP, BICC1,
CYB5R2, MALL, MYRF, PLS3, MRPL18, CKS2, SUPV3L1, SCGN, VTN, SMURF2, MYO1B, MYOF, DYNLL1, ENPP1, CTSV, CMAHP, PLIN2, NRCAM, UBE2B, OLFML2A, NPC1, L1CAM, SLCO3A1, LRP2, LXN,
SMC1A, POLDIP2, EZR, CDV3, SOX9, CHORDC1, PITX3, PLXND1, GUSBP3, ACTN4, CD2AP, APOLD1, HMGCS2, MAPK6, DRAM1, TIMM22, EMP1, SGCE, SERPING1, MAP7D1, TIMP2, GCNT3, CXCL9, H2AC8

Gene list: APOBEC3D
apolipoprotein B mRNA editing enzyme, catalytic polypeptide-like 3D. This gene is a member of the cytidine deaminase gene family. It is one of a group of related genes found in a cluster, thought to result from gene duplication, on chromosome 22. Members of the cluster encode proteins that are structurally and functionally related to the C to U RNA-editing cytidine deaminase APOBEC1 and inhibit retroviruses, such as HIV, by deaminating cytosine residues in nascent retroviral cDNA. [provided by RefSeq, Jul 2008] (NCBI Entrez Gene Database, 140564)
Link: https://ncbi.nlm.nih.gov/gene/140564
